Organism: Homo sapiens
Source: Harmonizome dataset CMAP Signatures of Differentially Expressed Genes for Small Molecules
Set type: small molecule perturbation
Association: gene-small molecule associations by differential expression of gene following small molecule perturbation
Measurement: gene expression by microarray

Increased expression (98):
ACOT11, ACRV1, ADAM11, ADAM22, ADGRA2, ADORA3, AGER, AKR1C1, AMPD3, ARHGEF6, BET1L, CCL27, CDC25A, CDH4, CDKN2D, CENPO, CEP250, CHRNA2, CLCN4, CLEC7A, CREBZF, CRTC1, CXXC4, CYP4B1, DCHS2,
DENND1C, DPY19L1P1, DRC11, EDNRA, EDNRB, EGFR, FBLN1, FCER1G, FHL1, FOXN3, GABRA2, GAL3ST4, GAP43, GLI1, GPR21, GSN, GUCA2B, HNF1A, HOXA7, ICOSLG, IDUA, IRF2BP1, KCNJ4, KLF12, KLHL18,
LOXL2, LOXL3, LRRC2, MAPKBP1, MAST2, MYL4, NPHP1, NR3C1, NRSN2, PBXIP1, PER1, PHF24, PHF7, PHLPP2, PNPLA3, PPARD, PRKCA, PRMT8, PRSS12, PTGER3, PTGS1, PTPRM, PTX3, RAB3IL1, RASGRP2,
RNASE2, RUNX1T1, S100A8, SEMA6B, SH3BP2, SLC16A4, SLC34A2, SLC67A1-AS, SLCO4C1, SNTA1, STAB1, TCF4, TEX13A, TMT1A, TNFRSF25, TNFSF10, TRBC1, TRIM3, TXNRD3, TYMP, UPB1, WNT1, ZC4H2

Decreased expression (96):
ALAS1 NFE2L3 SECISBP2 CEMIP2 ITGA3 CLSPN CCP110 SP1 B4GALT2 LRCH1 CNPY3 ZNF747 TUBG2 SPINK5 LOC202181 DDIT3 ELOVL4 NDE1 EPB41L5 STARD5 TREM1 TRAPPC14 TNFRSF11A CTDP1 LAMA3
APBB3 RAD51B CCDC186 OSMR SLC8B1 CHML SPRYD7 DIP2A PIM1 RPGR POLL ZBTB39 MUL1 IFT54 POM121 LRRC20 DEAF1 ZFTA CYP26A1 BAG4 CCT6B DGAT1 MRNIP BBS7 GLCE
DYNC2I1 TEP1 CGA GTPBP2 LZTR1 RNPEPL1 SRPX NPIPB3 GSTA4 VPS50 ZCWPW1 MICAL1 ACTL8 ADGRG2 FAM169A SLC44A1 OCA2 SCAI XRCC3 RAB3D TASL ATAD5 ALDOC CBX7 CLDN1
NXPE3 USP36 ZNF573 SLC22A4 PDSS2 BCL9 PLCXD1 H4C4 DGKE ZNF141 ARHGAP45 LAIR2 NDRG4 ZNF286A UTP20 IKZF5 ATP13A2 EPPK1 CNKSR1 CIDEB PTCD2

Gene list: ritodrine-5680
